LJP008 A375 24H-CGK-733-10
Homo sapiens, Enrichr library LINCS L1000 Chem Pert

Set type: genes differentially expressed after treatment with a drug or compound
Resource: https://clue.io/

Up-regulated or higher (153):
C3, GORASP2, TXNRD1, HYOU1, TMEM45A, ARMCX1, SLC7A1, GADD45A, CNDP2, GARS1, MAGED1, SERP1, PDE4DIP, SEC24D, CD55, PTP4A1, PLA1A, SEC22B, MOCOS, DNAJB2, CREB3L2, ARMCX3, RIOK3, KDELR3, GLRX,
MFAP5, KRT18, PCK2, ARMCX2, DDIT3, ASNS, DOK5, SLC1A4, RPS6KA2, CEBPB, LARP6, RRAGD, CTH, NARS1, PYCR1, CDKN1A, YIPF2, TNNI2, TRAM1, PGM3, CSRP1, NEAT1, ARF4, SH3YL1, TRIP6,
TNPO1, LY96, NT5E, MAFF, TSPAN7, IFI44, TMED2, TXNIP, NPDC1, MAX, VAT1, UFM1, NANS, AMIGO2, XBP1, CHMP1B, WARS1, CHIC2, STAT1, ASS1, NIBAN1, ACTA1, MYL1, SLC38A1, WIPI1,
DUSP1, MT1X, PHLDA2, IGFBP5, CEBPG, GREM1, ME2, IFRD1, SVIL, HSPA9, CKM, VEGFA, MAPK13, DES, TRIM2, ABHD4, HDLBP, POLR1D, DDIT4, SARS1, SQSTM1, KLF2, NEB, SHMT2, NUPR1,
IRF9, CAPG, GDF15, DUSP10, HBEGF, NNMT, ZBTB18, DDAH1, COG5, TCEAL4, HTATIP2, CRISP3, ECM1, PLAUR, P4HA2, NUCB2, MB, CDK5RAP3, SLN, HERPUD1, TUFT1, CCPG1, ACBD3, IGFBP3, MT1M,
DYRK3, PPP1R3C, CANX, SEC61G, DEPTOR, SSR3, ARL1, IDH1, TTN, PDGFA, TBL2, SLC30A5, TSC22D3, SNHG32, KDELR2, SLC67A1, EPRS1, SEC31A, DNAJB9, DEPP1, GFPT1, LOX, ETV5, ARHGAP29, ARHGEF2,
MYL2, STC2, HMOX1

Down-regulated or lower (90):
- ADD3 (adducin 3)
- ADISSP (adipose secreted signaling protein)
- AKAP7 (A-kinase anchoring protein 7)
- ALDOC (aldolase, fructose-bisphosphate C)
- APLP2 (amyloid beta precursor like protein 2)
- ASRGL1 (asparaginase and isoaspartyl peptidase 1)
- AUTS2 (activator of transcription and developmental regulator AUTS2)
- BAMBI (BMP and activin membrane bound inhibitor)
- BIRC5 (baculoviral IAP repeat containing 5)
- CA12 (carbonic anhydrase 12)
- CAPZB (capping actin protein of muscle Z-line subunit beta)
- CCNA2 (cyclin A2)
- CCNE2 (cyclin E2)
- CCNF (cyclin F)
- CDK1 (cyclin dependent kinase 1)
- CENPA (centromere protein A)
- COL18A1 (collagen type XVIII alpha 1 chain)
- COL3A1 (collagen type III alpha 1 chain)
- COL4A2 (collagen type IV alpha 2 chain)
- COL4A5 (collagen type IV alpha 5 chain)
- CRK (CRK proto-oncogene, adaptor protein)
- CTSV (cathepsin V)
- CYP24A1 (cytochrome P450 family 24 subfamily A member 1)
- CYTL1 (cytokine like 1)
- DDHD2 (DDHD domain containing 2)
- DLGAP5 (DLG associated protein 5)
- EDNRB (endothelin receptor type B)
- ENO1 (enolase 1)
- ENPP2 (ectonucleotide pyrophosphatase/phosphodiesterase 2)
- FABP5 (fatty acid binding protein 5)
- FBLN1 (fibulin 1)
- FCER1A (Fc epsilon receptor Ia)
- FCGBP (Fc gamma binding protein)
- FGFR3 (fibroblast growth factor receptor 3)
- FSTL1 (follistatin like 1)
- GJA1 (gap junction protein alpha 1)
- GLCE (glucuronic acid epimerase)
- GPI (glucose-6-phosphate isomerase)
- GRWD1 (glutamate rich WD repeat containing 1)
- H2AX (H2A.X variant histone)
- H2BC8 (H2B clustered histone 8)
- HMGB3 (high mobility group box 3)
- HSPA2 (heat shock protein family A (Hsp70) member 2)
- JADE2 (jade family PHD finger 2)
- KIF20A (kinesin family member 20A)
- LAMB1 (laminin subunit beta 1)
- LAMC1 (laminin subunit gamma 1)
- LAPTM4B (lysosomal protein transmembrane 4 beta)
- LPL (lipoprotein lipase)
- MATN2 (matrilin 2)
- MCM4 (minichromosome maintenance complex component 4)
- MEGF9 (multiple EGF like domains 9)
- NID1 (nidogen 1)
- NR1H2 (nuclear receptor subfamily 1 group H member 2)
- NUSAP1 (nucleolar and spindle associated protein 1)
- OIP5 (Opa interacting protein 5)
- PAFAH1B3 (platelet activating factor acetylhydrolase 1b catalytic subunit 3)
- PBK (PDZ binding kinase)
- PCCA (propionyl-CoA carboxylase subunit alpha)
- PCYOX1 (prenylcysteine oxidase 1)
- PDZK1 (PDZ domain containing 1)
- PGAM1 (phosphoglycerate mutase 1)
- PLK1 (polo like kinase 1)
- PLP1 (proteolipid protein 1)
- PPBP (pro-platelet basic protein)
- PRKAR2B (protein kinase cAMP-dependent type II regulatory subunit beta)
- PSRC1 (proline and serine rich coiled-coil 1)
- RELN (reelin)
- RPS11 (ribosomal protein S11)
- RPS6KA1 (ribosomal protein S6 kinase A1)
- S100A4 (S100 calcium binding protein A4)
- SCGB2A2 (secretoglobin family 2A member 2)
- SELENOP (selenoprotein P)
- SLC26A3 (solute carrier family 26 member 3)
- SLC5A3 (solute carrier family 5 member 3)
- SMAD3 (SMAD family member 3)
- SORBS1 (sorbin and SH3 domain containing 1)
- SOSTDC1 (sclerostin domain containing 1)
- STMN1 (stathmin 1)
- TACC1 (transforming acidic coiled-coil containing protein 1)
- TCTN1 (tectonic family member 1)
- TLE1 (TLE family member 1, transcriptional corepressor)
- TOP2A (DNA topoisomerase II alpha)
- TOX3 (TOX high mobility group box family member 3)
- TUBB4B (tubulin beta 4B class IVb)
- TYMS (thymidylate synthetase)
- TYRP1 (tyrosinase related protein 1)
- UBE2C (ubiquitin conjugating enzyme E2 C)
- WWTR1 (WW domain containing transcription regulator 1)
- YWHAB (tyrosine 3-monooxygenase/tryptophan 5-monooxygenase activation protein beta)
